Organism: Homo sapiens
Source: Harmonizome dataset LINCS L1000 CMAP Signatures of Differentially Expressed Genes for Small Molecules
Set type: small molecule perturbation
Association: gene-small molecule associations by differential expression of gene following small molecule perturbation
Measurement: gene expression by L1000 assay

Increased expression (28):
AKR1C3 ANK3 CAST CDH1 CDKN1A COL3A1 CST3 DSP DYNLT3 FGF13 GATA2 GLRX HPGD ID1 ID2 JUNB KLF4 LYN MACIR PERP RGS2 RPS11 S100P SGK1 STEAP1
STX1A TMSB15A TRIB1

Decreased expression (35):
- 1060P11.3
- C1orf116 (chromosome 1 open reading frame 116)
- C3 (complement C3)
- CAVIN3 (caveolae associated protein 3)
- CD93 (CD93 molecule)
- CDKN2A (cyclin dependent kinase inhibitor 2A)
- COL10A1 (collagen type X alpha 1 chain)
- DKK3 (dickkopf Wnt signaling pathway inhibitor 3)
- DTL (denticleless E3 ubiquitin protein ligase adapter)
- ETV5 (ETS variant transcription factor 5)
- FADS1 (fatty acid desaturase 1)
- FGFBP1 (fibroblast growth factor binding protein 1)
- H2BC5 (H2B clustered histone 5)
- HMGCS1 (3-hydroxy-3-methylglutaryl-CoA synthase 1)
- HTRA1 (HtrA serine peptidase 1)
- IFIT1 (interferon induced protein with tetratricopeptide repeats 1)
- LAMP3 (lysosome associated membrane protein 3)
- LAPTM5 (lysosomal protein transmembrane 5)
- MDK (midkine)
- MT1E (metallothionein 1E)
- MT1X (metallothionein 1X)
- MX1 (MX dynamin like GTPase 1)
- NMU (neuromedin U)
- PDGFRL (platelet derived growth factor receptor like)
- PEG10 (paternally expressed 10)
- PLN (phospholamban)
- PYCARD (PYD and CARD domain containing)
- SLC27A3 (solute carrier family 27 member 3)
- SLC43A3 (solute carrier family 43 member 3)
- SORL1 (sortilin related receptor 1)
- SOX4 (SRY-box transcription factor 4)
- THBS1 (thrombospondin 1)
- THBS2 (thrombospondin 2)
- TMEM158 (transmembrane protein 158)
- TNS1 (tensin 1)

Set: BRD-K89329876_-666_VCAP_6.0_h_40.0_um
